Organism: Homo sapiens
Source: Enrichr library LINCS L1000 Chem Pert
Set type: genes differentially expressed after treatment with a drug or compound
Resource: https://clue.io/

Up-regulated or higher (89):
- TBC1D16 (TBC1 domain family member 16)
- GAPDH (glyceraldehyde-3-phosphate dehydrogenase)
- DEFB1 (defensin beta 1)
- KBTBD11 (kelch repeat and BTB domain containing 11)
- CCL18 (C-C motif chemokine ligand 18)
- DGCR6L (DiGeorge syndrome critical region gene 6 like)
- MPP3 (MAGUK p55 scaffold protein 3)
- ATP2B2 (ATPase plasma membrane Ca2+ transporting 2)
- FOXI1 (forkhead box I1)
- CFLAR (CASP8 and FADD like apoptosis regulator)
- CDC14B (cell division cycle 14B)
- COPZ2 (coat protein complex I subunit zeta 2)
- FRZB (frizzled related protein)
- CSF2RA (colony stimulating factor 2 receptor subunit alpha)
- SMYD3 (SET and MYND domain containing 3)
- PKLR (pyruvate kinase L/R)
- ASB4 (ankyrin repeat and SOCS box containing 4)
- AMDHD2 (amidohydrolase domain containing 2)
- BUB1 (BUB1 mitotic checkpoint serine/threonine kinase)
- AGPAT5 (1-acylglycerol-3-phosphate O-acyltransferase 5)
- DBR1 (debranching RNA lariats 1)
- SNTB2 (syntrophin beta 2)
- DRAP1 (DR1 associated protein 1)
- BCL6 (BCL6 transcription repressor)
- ERAP1 (endoplasmic reticulum aminopeptidase 1)
- DSN1 (DSN1 component of MIS12 kinetochore complex)
- TIMELESS (timeless circadian regulator)
- C11orf71 (chromosome 11 open reading frame 71)
- HS3ST3A1 (heparan sulfate-glucosamine 3-sulfotransferase 3A1)
- PLS1 (plastin 1)
- SLC5A6 (solute carrier family 5 member 6)
- MNAT1 (MNAT1 component of CDK activating kinase)
- LHCGR (luteinizing hormone/choriogonadotropin receptor)
- ARID4B (AT-rich interaction domain 4B)
- ZNF586 (zinc finger protein 586)
- TMEM132A (transmembrane protein 132A)
- FBLN2 (fibulin 2)
- WSB2 (WD repeat and SOCS box containing 2)
- HAVCR1 (hepatitis A virus cellular receptor 1)
- BTBD2 (BTB domain containing 2)
- TMCC1 (transmembrane and coiled-coil domain family 1)
- ZNF451 (zinc finger protein 451)
- HSPA1A (heat shock protein family A (Hsp70) member 1A)
- IL1R2 (interleukin 1 receptor type 2)
- ABCD3 (ATP binding cassette subfamily D member 3)
- NPHP4 (nephrocystin 4)
- ANP32A (acidic nuclear phosphoprotein 32 family member A)
- C14orf93 (chromosome 14 open reading frame 93)
- DBP (D-box binding PAR bZIP transcription factor)
- EIF3M (eukaryotic translation initiation factor 3 subunit M)
- CCDC144A (coiled-coil domain containing 144A)
- C5 (complement C5)
- AURKA (aurora kinase A)
- ABI2 (abl interactor 2)
- GNA15 (G protein subunit alpha 15)
- ABCF2 (ATP binding cassette subfamily F member 2)
- PTMA (prothymosin alpha)
- ARSL (arylsulfatase L)
- APOBEC3A (apolipoprotein B mRNA editing enzyme catalytic subunit 3A)
- ATF5 (activating transcription factor 5)
- CCND3 (cyclin D3)
- CCNB2 (cyclin B2)
- NCK2 (NCK adaptor protein 2)
- CCDC59 (coiled-coil domain containing 59)
- LAP3 (leucine aminopeptidase 3)
- WNT7A (Wnt family member 7A)
- CDK1 (cyclin dependent kinase 1)
- ELAVL4 (ELAV like RNA binding protein 4)
- DYRK2 (dual specificity tyrosine phosphorylation regulated kinase 2)
- ALPK1 (alpha kinase 1)
- ADRA2B (adrenoceptor alpha 2B)
- APOOL (apolipoprotein O like)
- TRIM13 (tripartite motif containing 13)
- CAPN10 (calpain 10)
- ATP6V0B (ATPase H+ transporting V0 subunit b)
- CYP1A2 (cytochrome P450 family 1 subfamily A member 2)
- PRCP (prolylcarboxypeptidase)
- ARID5B (AT-rich interaction domain 5B)
- MOG (myelin oligodendrocyte glycoprotein)
- GLRX3 (glutaredoxin 3)
- CPSF7 (cleavage and polyadenylation specific factor 7)
- CHD9 (chromodomain helicase DNA binding protein 9)
- GPX3 (glutathione peroxidase 3)
- BFSP1 (beaded filament structural protein 1)
- P2RY13 (purinergic receptor P2Y13)
- CTSE (cathepsin E)
- DTNA (dystrobrevin alpha)
- GNG5 (G protein subunit gamma 5)
- ATOSB (atos homolog B)

Down-regulated or lower (102):
ZFAND5, CARMIL1, IDUA, ERC2-IT1, RSRP1, SH3BP5, ERLIN1, PTPRF, ADD3, FZD7, NTRK2, MYDGF, ALX3, OPRM1, NPR2, PRRC2C, FPR2, CLEC4M, NALF2, GDPD5, CSPG4, DICER1, ATXN7L1, EEF1D, TP53BP1,
FRMPD4, AGRN, CTNNA1, ASMT, AIMP2, ZNF821, ASS1, CLDN7, BCAT2, KNL1, TBC1D31, FDFT1, CDKN2D, GPATCH8, HSD17B12, ATP2C1, BLMH, AKT1, TFDP1, LOC100134713, NPAS1, CHL1, ATP6V0E2, SLC27A3, IFT122,
PGM1, AVL9, LYRM1, AGK, GTF2E2, SHB, HDC, CDC45, IL27RA, H2AZ1, TOR1A, CDHR1, CPNE6, ERGIC3, DDX27, GNAT1, CSNK2A1, SLC26A1, GP2, EMC7, TMT1A, BTBD7, RBCK1, DNAJC22, XBP1,
RAC2, NR3C1, DECR2, NOSIP, IDH2, BMP1, ARL2BP, ZNF91, CACNA1I, ARHGAP35, CIB2, PROS1, MCFD2, PPP2R5D, LSM14A, AFF1, FEZ2, CDV3, G3BP2, B9D2, CD55, HSPG2, BICD2, LAMB4, ALDH18A1,
AOX1, SLC4A5

Gene list: CPC020 A549 6H-BRD-K93568044 (hydrocortisone)-10.0
